Gene set: CPC017 HEPG2 6H-fccp-10.0
Species: Homo sapiens
Database: Enrichr library LINCS L1000 Chem Pert
Set type: genes differentially expressed after treatment with a drug or compound
Resource: https://clue.io/

Up-regulated or higher (112):
- ABI2 (abl interactor 2)
- ACSBG1 (acyl-CoA synthetase bubblegum family member 1)
- ACSL5 (acyl-CoA synthetase long chain family member 5)
- ADAMTS7 (ADAM metallopeptidase with thrombospondin type 1 motif 7)
- ADH5 (alcohol dehydrogenase 5 (class III), chi polypeptide)
- ALDH3A2 (aldehyde dehydrogenase 3 family member A2)
- ALG12 (ALG12 alpha-1,6-mannosyltransferase)
- ALPG (alkaline phosphatase, germ cell)
- AMDHD2 (amidohydrolase domain containing 2)
- ANKRA2 (ankyrin repeat family A member 2)
- ANXA2P1 (annexin A2 pseudogene 1)
- ANXA2P2 (annexin A2 pseudogene 2)
- APEH (acylaminoacyl-peptide hydrolase)
- AQP1 (aquaporin 1 (Colton blood group))
- ASAP2 (ArfGAP with SH3 domain, ankyrin repeat and PH domain 2)
- ASPN (asporin)
- ASTE1 (asteroid structure-specific endonuclease 1)
- ATP11A (ATPase phospholipid transporting 11A)
- ATP2B3 (ATPase plasma membrane Ca2+ transporting 3)
- ATP2C1 (ATPase secretory pathway Ca2+ transporting 1)
- BBS4 (Bardet-Biedl syndrome 4)
- BCAT1 (branched chain amino acid transaminase 1)
- BCL6 (BCL6 transcription repressor)
- BCLAF1 (BCL2 associated transcription factor 1)
- BOP1 (BOP1 ribosomal biogenesis factor)
- C5 (complement C5)
- C6orf47 (chromosome 6 open reading frame 47)
- CA14 (carbonic anhydrase 14)
- CALU (calumenin)
- CAPN10 (calpain 10)
- CARMIL1 (capping protein regulator and myosin 1 linker 1)
- CASP6 (caspase 6)
- CCDC92 (coiled-coil domain containing 92)
- CCHCR1 (coiled-coil alpha-helical rod protein 1)
- CCL25 (C-C motif chemokine ligand 25)
- CCR6 (C-C motif chemokine receptor 6)
- CDC40 (cell division cycle 40)
- CDC42EP1 (CDC42 effector protein 1)
- CDH3 (cadherin 3)
- CENPE (centromere protein E)
- CEP76 (centrosomal protein 76)
- CHAF1A (chromatin assembly factor 1 subunit A)
- CISD1 (CDGSH iron sulfur domain 1)
- CLTB (clathrin light chain B)
- CSNK2A1 (casein kinase 2 alpha 1)
- CTRB2 (chymotrypsinogen B2)
- CYLD (CYLD lysine 63 deubiquitinase)
- DDX28 (DEAD-box helicase 28)
- DEGS1 (delta 4-desaturase, sphingolipid 1)
- DNAI2 (dynein axonemal intermediate chain 2)
- EBF2 (EBF transcription factor 2)
- EN1 (engrailed homeobox 1)
- FBXL12 (F-box and leucine rich repeat protein 12)
- FDFT1 (farnesyl-diphosphate farnesyltransferase 1)
- FPGS (folylpolyglutamate synthase)
- GABRB2 (gamma-aminobutyric acid type A receptor subunit beta2)
- GABRG2 (gamma-aminobutyric acid type A receptor subunit gamma2)
- GABRP (gamma-aminobutyric acid type A receptor subunit pi)
- GALNS (galactosamine (N-acetyl)-6-sulfatase)
- GJB3 (gap junction protein beta 3)
- GTSE1 (G2 and S-phase expressed 1)
- GZMH (granzyme H)
- H2AZ1 (H2A.Z variant histone 1)
- HCRT (hypocretin neuropeptide precursor)
- HNF4G (hepatocyte nuclear factor 4 gamma)
- HSD17B11 (hydroxysteroid 17-beta dehydrogenase 11)
- HTR5A (5-hydroxytryptamine receptor 5A)
- IFNA2 (interferon alpha 2)
- IGF1R (insulin like growth factor 1 receptor)
- IGHA1 (immunoglobulin heavy constant alpha 1)
- IVD (isovaleryl-CoA dehydrogenase)
- JPT2 (Jupiter microtubule associated homolog 2)
- KCNJ12 (potassium inwardly rectifying channel subfamily J member 12)
- KIF5C (kinesin family member 5C)
- LAP3 (leucine aminopeptidase 3)
- LRPAP1 (LDL receptor related protein associated protein 1)
- MNAT1 (MNAT1 component of CDK activating kinase)
- MTCL1 (microtubule crosslinking factor 1)
- MYG1 (MYG1 exonuclease)
- NABP1 (nucleic acid binding protein 1)
- NOP16 (NOP16 nucleolar protein)
- PAN2 (poly(A) specific ribonuclease subunit PAN2)
- PDS5A (PDS5 cohesin associated factor A)
- PGRMC1 (progesterone receptor membrane component 1)
- POLR1HASP (POLR1H antisense, pseudogene)
- PPP1R12B (protein phosphatase 1 regulatory subunit 12B)
- RAC2 (Rac family small GTPase 2)
- RBM15B (RNA binding motif protein 15B)
- REG1CP (regenerating family member 1 gamma, pseudogene)
- SH3BP5 (SH3 domain binding protein 5)
- SLC5A6 (solute carrier family 5 member 6)
- SMNDC1 (survival motor neuron domain containing 1)
- SORBS3 (sorbin and SH3 domain containing 3)
- STUB1 (STIP1 homology and U-box containing protein 1)
- TANC2 (tetratricopeptide repeat, ankyrin repeat and coiled-coil containing 2)
- TBC1D1 (TBC1 domain family member 1)
- TCERG1 (transcription elongation regulator 1)
- USP1 (ubiquitin specific peptidase 1)
- UTP14A (UTP14A small subunit processome component)
- WASHC3 (WASH complex subunit 3)
- ZKSCAN4 (zinc finger with KRAB and SCAN domains 4)
- ZNF329 (zinc finger protein 329)
- ZNF783 (zinc finger protein 783)
- ZNF839 (zinc finger protein 839)
- ZNF84 (zinc finger protein 84)
- ZNF93 (zinc finger protein 93)
- ZNRF4 (zinc and ring finger 4)
- ZP2 (zona pellucida glycoprotein 2)
- ZPBP (zona pellucida binding protein)
- ZRSR2 (zinc finger CCCH-type, RNA binding motif and serine/arginine rich 2)
- ZWINT (ZW10 interacting kinetochore protein)
- ZXDB (zinc finger X-linked duplicated B)

Down-regulated or lower (75):
SPINK2, AFF1, ACTL7A, CDH6, ITSN1, KIF3B, STAT3, IL12A, INVS, COL4A1, CD320, COL8A1, RARB, RENBP, FKBP14, ASS1, EPS8, HHEX, DECR2, OR10J1, BICD1, DR1, CPNE6, RMC1, TJP1,
CMA1, DNAH17, DHRS2, SYTL2, PSMC6, ACOT9, NR2F6, PVRIG, ITGB3, COPB2, DNAJC4, EIF5A, CLEC7A, GNG11, HADHB, DOCK6, GPR135, DSCR4, TDRD3, PRB1, PTPN6, KLC2, NPBWR2, KIF1B, FN1,
CPOX, AGRN, PUM2, PKP1, IFRD2, CTTN, TMEM161A, ITGA1, ITGA10, BMP7, PTGS1, IGFBP1, ATG3, DLK2, ADK, SIRT5, RAB11FIP2, RAB27A, IGL, DAXX, ICAM3, CRYBB1, PSENEN, GPAA1, ST3GAL6
